Gene list: 0175029-0000-3694
Species: Homo sapiens
Database: Harmonizome dataset CMAP Signatures of Differentially Expressed Genes for Small Molecules
Set type: small molecule perturbation
Association: gene-small molecule associations by differential expression of gene following small molecule perturbation
Measurement: gene expression by microarray

Increased expression (99):
- VAC14 (VAC14 component of PIKFYVE complex)
- GPATCH2L (G-patch domain containing 2 like)
- DNPH1 (2'-deoxynucleoside 5'-phosphate N-hydrolase 1)
- MOBP (myelin associated oligodendrocyte basic protein)
- TRIM23 (tripartite motif containing 23)
- OGFR (opioid growth factor receptor)
- ODAD2 (outer dynein arm docking complex subunit 2)
- APP (amyloid beta precursor protein)
- GTF3C2 (general transcription factor IIIC subunit 2)
- GTF3C4 (general transcription factor IIIC subunit 4)
- APOLD1 (apolipoprotein L domain containing 1)
- SPINK1 (serine peptidase inhibitor Kazal type 1)
- IL33R (interleukin 33 receptor)
- FGFR4 (fibroblast growth factor receptor 4)
- SPX (spexin hormone)
- TNFRSF25 (TNF receptor superfamily member 25)
- ARNT2 (aryl hydrocarbon receptor nuclear translocator 2)
- ECE1 (endothelin converting enzyme 1)
- STUM (stum, mechanosensory transduction mediator homolog)
- CCNG2 (cyclin G2)
- SHOX2 (SHOX homeobox 2)
- ASPH (aspartate beta-hydroxylase)
- SYT2 (synaptotagmin 2)
- PRO2964
- RGS4 (regulator of G protein signaling 4)
- ZRSR2P1 (ZRSR2 pseudogene 1)
- DUOX2 (dual oxidase 2)
- POU6F1 (POU class 6 homeobox 1)
- LSP1 (lymphocyte specific protein 1)
- A2M (alpha-2-macroglobulin)
- HNRNPD (heterogeneous nuclear ribonucleoprotein D)
- GK (glycerol kinase)
- GPM6B (glycoprotein M6B)
- PDGFRA (platelet derived growth factor receptor alpha)
- ATP1A3 (ATPase Na+/K+ transporting subunit alpha 3)
- ZKSCAN5 (zinc finger with KRAB and SCAN domains 5)
- SLC28A1 (solute carrier family 28 member 1)
- SDHB (succinate dehydrogenase complex iron sulfur subunit B)
- PTCRA (pre T cell antigen receptor alpha)
- CDKN1C (cyclin dependent kinase inhibitor 1C)
- OR2F1 (olfactory receptor family 2 subfamily F member 1)
- PAX9 (paired box 9)
- NTF3 (neurotrophin 3)
- MLC1 (modulator of VRAC current 1)
- FAM66D (family with sequence similarity 66 member D)
- FKBP10 (FKBP prolyl isomerase 10)
- PDE2A (phosphodiesterase 2A)
- UCHL1 (ubiquitin C-terminal hydrolase L1)
- AVIL (advillin)
- HR (HR lysine demethylase and nuclear receptor corepressor)
- DNAJB5 (DnaJ heat shock protein family (Hsp40) member B5)
- NPFF (neuropeptide FF-amide peptide precursor)
- PTBP3 (polypyrimidine tract binding protein 3)
- BAAT (bile acid-CoA:amino acid N-acyltransferase)
- PRELP (proline and arginine rich end leucine rich repeat protein)
- GK2 (glycerol kinase 2)
- DSC2 (desmocollin 2)
- PRKG1 (protein kinase cGMP-dependent 1)
- CCDC134 (coiled-coil domain containing 134)
- MNMIP1 (manchette microtubule inner protein 1)
- MUC8 (mucin 8)
- COL10A1 (collagen type X alpha 1 chain)
- OVOL1 (ovo like transcriptional repressor 1)
- GIMAP6 (GTPase, IMAP family member 6)
- FOSL2 (FOS like 2, AP-1 transcription factor subunit)
- SPAM1 (sperm adhesion molecule 1)
- GRK2 (G protein-coupled receptor kinase 2)
- CBFA2T2 (CBFA2/RUNX1 partner transcriptional co-repressor 2)
- GRK3 (G protein-coupled receptor kinase 3)
- ANXA10 (annexin A10)
- ABL2 (ABL proto-oncogene 2, non-receptor tyrosine kinase)
- HTR1F (5-hydroxytryptamine receptor 1F)
- COPZ2 (coat protein complex I subunit zeta 2)
- CCL24 (C-C motif chemokine ligand 24)
- TNFSF15 (TNF superfamily member 15)
- AMH (anti-Mullerian hormone)
- FABP2 (fatty acid binding protein 2)
- HRG (histidine rich glycoprotein)
- MYO15A (myosin XVA)
- TGM2 (transglutaminase 2)
- ULBP1 (UL16 binding protein 1)
- LOC157562
- CLIC5 (CLIC family member 5)
- CNGB3 (cyclic nucleotide gated channel subunit beta 3)
- TCN2 (transcobalamin 2)
- CRB1 (crumbs cell polarity complex component 1)
- OXCT2 (3-oxoacid CoA-transferase 2)
- IHH (Indian hedgehog signaling molecule)
- ZNF614 (zinc finger protein 614)
- PRDM2 (PR/SET domain 2)
- DDIT4 (DNA damage inducible transcript 4)
- KLF3 (KLF transcription factor 3)
- ZNF767P (zinc finger family member 767, pseudogene)
- GP5 (glycoprotein V platelet)
- SCN10A (sodium voltage-gated channel alpha subunit 10)
- FBXL15 (F-box and leucine rich repeat protein 15)
- F2RL1 (F2R like trypsin receptor 1)
- C3AR1 (complement C3a receptor 1)
- N4BP2L1 (NEDD4 binding protein 2 like 1)

Decreased expression (99):
- ADAMTS3 (ADAM metallopeptidase with thrombospondin type 1 motif 3)
- ADRB2 (adrenoceptor beta 2)
- ARMCX5 (armadillo repeat containing X-linked 5)
- ATAD5 (ATPase family AAA domain containing 5)
- ATP7B (ATPase copper transporting beta)
- B3GALT4 (beta-1,3-galactosyltransferase 4)
- B3GNT3 (UDP-GlcNAc:betaGal beta-1,3-N-acetylglucosaminyltransferase 3)
- BTBD8 (BTB domain containing 8)
- C1orf56 (chromosome 1 open reading frame 56)
- CABYR (calcium binding tyrosine phosphorylation regulated)
- CCN2 (cellular communication network factor 2)
- CCNE2 (cyclin E2)
- CFAP44 (cilia and flagella associated protein 44)
- CHMP6 (charged multivesicular body protein 6)
- CORO2A (coronin 2A)
- CUTC (cutC copper transporter)
- CUZD1 (CUB and zona pellucida like domains 1)
- CYP2R1 (cytochrome P450 family 2 subfamily R member 1)
- DENND4A (DENN domain containing 4A)
- DNAJC28 (DnaJ heat shock protein family (Hsp40) member C28)
- DSN1 (DSN1 component of MIS12 kinetochore complex)
- DTWD1 (DTW motif tRNA-uridine aminocarboxypropyltransferase 1)
- E2F8 (E2F transcription factor 8)
- EAF2 (ELL associated factor 2)
- EEF2KMT (eukaryotic elongation factor 2 lysine methyltransferase)
- FAM86C1P (family with sequence similarity 86 member C1, pseudogene)
- FBXO5 (F-box protein 5)
- FOXC1 (forkhead box C1)
- FTSJ3 (FtsJ RNA 2'-O-methyltransferase 3)
- GINS1 (GINS complex subunit 1)
- GLCE (glucuronic acid epimerase)
- GNB1L (G protein subunit beta 1 like)
- GNG7 (G protein subunit gamma 7)
- GRAMD1C (GRAM domain containing 1C)
- H1-3 (H1.3 linker histone, cluster member)
- H4C3 (H4 clustered histone 3)
- HEATR3 (HEAT repeat containing 3)
- HOOK1 (hook microtubule tethering protein 1)
- INPP5A (inositol polyphosphate-5-phosphatase A)
- IRF2BP1 (interferon regulatory factor 2 binding protein 1)
- JMJD4 (jumonji domain containing 4)
- KIF20A (kinesin family member 20A)
- KMT5A (lysine methyltransferase 5A)
- KRCC1 (lysine rich coiled-coil 1)
- LACTB2 (lactamase beta 2)
- LIN7B (lin-7 cell polarity scaffold B)
- LINC00339 (long independently transcribed non-coding RNA 339)
- LMNB1 (lamin B1)
- LOC730101 (uncharacterized LOC730101)
- MAD1L1 (mitotic arrest deficient 1 like 1)
- MAGEF1 (MAGE family member F1)
- MAVS (mitochondrial antiviral signaling protein)
- MEIS1 (Meis homeobox 1)
- NAGK (N-acetylglucosamine kinase)
- NR3C2 (nuclear receptor subfamily 3 group C member 2)
- NUP62CL (nucleoporin 62 C-terminal like)
- PACS1 (phosphofurin acidic cluster sorting protein 1)
- PADI1 (peptidyl arginine deiminase 1)
- PAGR1 (PAXIP1 associated glutamate rich protein 1)
- PAQR3 (progestin and adipoQ receptor family member 3)
- POLA2 (DNA polymerase alpha 2, accessory subunit)
- PPP1R10 (protein phosphatase 1 regulatory subunit 10)
- PPP4R3B (protein phosphatase 4 regulatory subunit 3B)
- PRIM1 (DNA primase subunit 1)
- PRR3 (proline rich 3)
- PRSS16 (serine protease 16)
- PSRC1 (proline and serine rich coiled-coil 1)
- RFTN1 (raftlin, lipid raft linker 1)
- RHPN1-AS1 (RHPN1 antisense RNA 1)
- RIOX1 (ribosomal oxygenase 1)
- SFMBT1 (Scm like with four mbt domains 1)
- SH2D2A (SH2 domain containing 2A)
- SH3GL2 (SH3 domain containing GRB2 like 2, endophilin A1)
- SH3TC2 (SH3 domain and tetratricopeptide repeats 2)
- SLC2A10 (solute carrier family 2 member 10)
- SLC9A8 (solute carrier family 9 member A8)
- SMUG1 (single-strand-selective monofunctional uracil-DNA glycosylase 1)
- SPC25 (SPC25 component of NDC80 kinetochore complex)
- TEX30 (testis expressed 30)
- TFB1M (transcription factor B1, mitochondrial)
- TIPIN (TIMELESS interacting protein)
- TMEM185B (transmembrane protein 185B)
- TMEM209 (transmembrane protein 209)
- TMUB2 (transmembrane and ubiquitin like domain containing 2)
- TNFRSF11A (TNF receptor superfamily member 11a)
- TRAPPC12 (trafficking protein particle complex subunit 12)
- TRMT2A (tRNA methyltransferase 2A)
- TRMT61B (tRNA methyltransferase 61B)
- TSEN2 (tRNA splicing endonuclease subunit 2)
- ZBTB3 (zinc finger and BTB domain containing 3)
- ZC3H4 (zinc finger CCCH-type containing 4)
- ZCCHC2 (zinc finger CCHC-type containing 2)
- ZNF239 (zinc finger protein 239)
- ZNF324 (zinc finger protein 324)
- ZNF37BP (zinc finger protein 37B, pseudogene)
- ZNF671 (zinc finger protein 671)
- ZNF76 (zinc finger protein 76)
- ZNF862 (zinc finger protein 862)
- ZXDC (ZXD family zinc finger C)
